phenylpropanolamine-1602
Homo sapiens, Harmonizome dataset CMAP Signatures of Differentially Expressed Genes for Small Molecules

Set type: small molecule perturbation
Association: gene-small molecule associations by differential expression of gene following small molecule perturbation
Measurement: gene expression by microarray

Increased expression (100):
- ABCA2 (ATP binding cassette subfamily A member 2)
- ALDH5A1 (aldehyde dehydrogenase 5 family member A1)
- ALOXE3 (arachidonate epidermal lipoxygenase 3)
- AP3S2 (adaptor related protein complex 3 subunit sigma 2)
- ASB13 (ankyrin repeat and SOCS box containing 13)
- ASB8 (ankyrin repeat and SOCS box containing 8)
- ASMTL (acetylserotonin O-methyltransferase like)
- ATG13 (autophagy related 13)
- ATP11A (ATPase phospholipid transporting 11A)
- ATP5F1D (ATP synthase F1 subunit delta)
- BCAN (brevican)
- BCKDHB (branched chain keto acid dehydrogenase E1 subunit beta)
- C4BPA (complement component 4 binding protein alpha)
- CANT1 (calcium activated nucleotidase 1)
- CAPRIN2 (caprin family member 2)
- CDCA3 (cell division cycle associated 3)
- CEP72 (centrosomal protein 72)
- CIZ1 (CDKN1A interacting zinc finger protein 1)
- COL10A1 (collagen type X alpha 1 chain)
- COQ4 (coenzyme Q4)
- CYB561 (cytochrome b561)
- CZIB (CXXC motif containing zinc binding protein)
- DCPS (decapping enzyme, scavenger)
- DMAC2 (distal membrane arm assembly component 2)
- DOK3 (docking protein 3)
- EEF1D (eukaryotic translation elongation factor 1 delta)
- FASTK (Fas activated serine/threonine kinase)
- FPR1 (formyl peptide receptor 1)
- GNA11 (G protein subunit alpha 11)
- GNB3 (G protein subunit beta 3)
- GORASP1 (golgi reassembly stacking protein 1)
- GP1BA (glycoprotein Ib platelet subunit alpha)
- GPATCH4 (G-patch domain containing 4 (gene/pseudogene))
- GRIK5 (glutamate ionotropic receptor kainate type subunit 5)
- GRK6 (G protein-coupled receptor kinase 6)
- GSK3A (glycogen synthase kinase 3 alpha)
- GSTM5 (glutathione S-transferase mu 5)
- HBS1L (HBS1 like translational GTPase)
- HFE (homeostatic iron regulator)
- HOMER1 (homer scaffold protein 1)
- HOXD1 (homeobox D1)
- IGFBP7 (insulin like growth factor binding protein 7)
- INTS9 (integrator complex subunit 9)
- KDM6B (lysine demethylase 6B)
- KIFC1 (kinesin family member C1)
- KLF10 (KLF transcription factor 10)
- LETM1 (leucine zipper and EF-hand containing transmembrane protein 1)
- MAP2K5 (mitogen-activated protein kinase kinase 5)
- MED1 (mediator complex subunit 1)
- MYOF (myoferlin)
- NCOA3 (nuclear receptor coactivator 3)
- NDRG3 (NDRG family member 3)
- NHEJ1 (non-homologous end joining factor 1)
- NR4A1 (nuclear receptor subfamily 4 group A member 1)
- NUP205 (nucleoporin 205)
- NXPH3 (neurexophilin 3)
- OGG1 (8-oxoguanine DNA glycosylase)
- P2RX6 (purinergic receptor P2X 6)
- PAFAH1B1 (platelet activating factor acetylhydrolase 1b regulatory subunit 1)
- PCYOX1L (prenylcysteine oxidase 1 like)
- PECAM1 (platelet and endothelial cell adhesion molecule 1)
- PIK3C2B (phosphatidylinositol-4-phosphate 3-kinase catalytic subunit type 2 beta)
- PPP1R10 (protein phosphatase 1 regulatory subunit 10)
- PTGDS (prostaglandin D2 synthase)
- PTPN12 (protein tyrosine phosphatase non-receptor type 12)
- RABL3 (RAB, member of RAS oncogene family like 3)
- RARS1 (arginyl-tRNA synthetase 1)
- RASGRP2 (RAS guanyl releasing protein 2)
- RASSF4 (Ras association domain family member 4)
- RECQL4 (RecQ like helicase 4)
- RHOH (ras homolog family member H)
- RHOT2 (ras homolog family member T2)
- RNF141 (ring finger protein 141)
- RWDD3 (RWD domain containing 3)
- SAMM50 (SAMM50 sorting and assembly machinery component)
- SDHAF3 (succinate dehydrogenase complex assembly factor 3)
- SEPHS1 (selenophosphate synthetase 1)
- SIDT2 (SID1 transmembrane family member 2)
- SLC25A4 (solute carrier family 25 member 4)
- SLC25A40 (solute carrier family 25 member 40)
- SMAD7 (SMAD family member 7)
- SMC2 (structural maintenance of chromosomes 2)
- SMG7 (SMG7 nonsense mediated mRNA decay factor)
- SOS1 (SOS Ras/Rac guanine nucleotide exchange factor 1)
- SPG7 (SPG7 matrix AAA peptidase subunit, paraplegin)
- SRSF7 (serine and arginine rich splicing factor 7)
- ST3GAL2 (ST3 beta-galactoside alpha-2,3-sialyltransferase 2)
- TBCCD1 (TBCC domain containing 1)
- TFCP2L1 (transcription factor CP2 like 1)
- TMEM127 (transmembrane protein 127)
- TMEM39B (transmembrane protein 39B)
- TRAM1 (translocation associated membrane protein 1)
- UNC45A (unc-45 myosin chaperone A)
- USF2 (upstream transcription factor 2, c-fos interacting)
- YKT6 (YKT6 vesicular SNARE protein)
- YWHAQ (tyrosine 3-monooxygenase/tryptophan 5-monooxygenase activation protein theta)
- ZBTB48 (zinc finger and BTB domain containing 48)
- ZC3H14 (zinc finger CCCH-type containing 14)
- ZNF337 (zinc finger protein 337)
- ZSCAN26 (zinc finger and SCAN domain containing 26)

Decreased expression (96):
- DNAJC3 (DnaJ heat shock protein family (Hsp40) member C3)
- PHF21A (PHD finger protein 21A)
- ZNF140 (zinc finger protein 140)
- IRF9 (interferon regulatory factor 9)
- PRRG1 (proline rich and Gla domain 1)
- SDC4 (syndecan 4)
- STEAP3 (STEAP3 metalloreductase)
- CHRNA2 (cholinergic receptor nicotinic alpha 2 subunit)
- CLTCL1 (clathrin heavy chain like 1)
- ANKRA2 (ankyrin repeat family A member 2)
- MON1B (MON1 vesicular trafficking associated B)
- DET1 (DET1 partner of COP1 E3 ubiquitin ligase)
- SF3B4 (splicing factor 3b subunit 4)
- SMC6 (structural maintenance of chromosomes 6)
- B3GNT2 (UDP-GlcNAc:betaGal beta-1,3-N-acetylglucosaminyltransferase 2)
- RUFY2 (RUN and FYVE domain containing 2)
- CNNM3 (cyclin and CBS domain divalent metal cation transport mediator 3)
- RNF11 (ring finger protein 11)
- EXD2 (exonuclease 3'-5' domain containing 2)
- ERCC2 (ERCC excision repair 2, TFIIH core complex helicase subunit)
- CRELD2 (CRELD disulfide isomerase 2)
- BCCIP (BRCA2 and CDKN1A interacting protein)
- FBXL4 (F-box and leucine rich repeat protein 4)
- ARHGAP4 (Rho GTPase activating protein 4)
- CCNA1 (cyclin A1)
- MBIP (MAP3K12 binding inhibitory protein 1)
- FMNL1 (formin like 1)
- XRCC2 (X-ray repair cross complementing 2)
- CRYBB2P1 (crystallin beta B2 pseudogene 1)
- CIC (capicua transcriptional repressor)
- LUC7L (LUC7 like)
- CALCOCO1 (calcium binding and coiled-coil domain 1)
- MNAT1 (MNAT1 component of CDK activating kinase)
- TUBB3 (tubulin beta 3 class III)
- HOOK2 (hook microtubule tethering protein 2)
- TM7SF2 (transmembrane 7 superfamily member 2)
- MAGOHB (mago homolog B, exon junction complex subunit)
- CDT1 (chromatin licensing and DNA replication factor 1)
- KRCC1 (lysine rich coiled-coil 1)
- RRP1 (ribosomal RNA processing 1)
- NUP93 (nucleoporin 93)
- PINK1 (PTEN induced kinase 1)
- CD151 (CD151 molecule (Raph blood group))
- NUBP2 (NUBP iron-sulfur cluster assembly factor 2, cytosolic)
- TAC3 (tachykinin precursor 3)
- AAR2 (AAR2 splicing factor)
- ANAPC2 (anaphase promoting complex subunit 2)
- THAP7 (THAP domain containing 7)
- SCML1 (Scm polycomb group protein like 1)
- CCNP (cyclin P)
- SLC35C1 (solute carrier family 35 member C1)
- THBS4 (thrombospondin 4)
- UBE2NL (ubiquitin conjugating enzyme E2 N like (gene/pseudogene))
- XDH (xanthine dehydrogenase)
- NAA50 (N-alpha-acetyltransferase 50, NatE catalytic subunit)
- MITF (melanocyte inducing transcription factor)
- MGAM (maltase-glucoamylase)
- SUPT3H (SPT3 homolog, SAGA and STAGA complex component)
- ATAD2B (ATPase family AAA domain containing 2B)
- FBXL14 (F-box and leucine rich repeat protein 14)
- CAPN15 (calpain 15)
- EDEM2 (ER degradation enhancing alpha-mannosidase like protein 2)
- LOC729164
- PCDHGB5 (protocadherin gamma subfamily B, 5)
- SLC1A5 (solute carrier family 1 member 5)
- IFI6 (interferon alpha inducible protein 6)
- DFFA (DNA fragmentation factor subunit alpha)
- MAVS (mitochondrial antiviral signaling protein)
- PODNL1 (podocan like 1)
- TSPAN14 (tetraspanin 14)
- XAF1 (XIAP associated factor 1)
- CD82 (CD82 molecule)
- FBRS (fibrosin)
- TMEM158 (transmembrane protein 158)
- CCL4 (C-C motif chemokine ligand 4)
- DBR1 (debranching RNA lariats 1)
- TERF2IP (TERF2 interacting protein)
- GMIP (GEM interacting protein)
- FGR (FGR proto-oncogene, Src family tyrosine kinase)
- GPATCH3 (G-patch domain containing 3)
- IRF7 (interferon regulatory factor 7)
- FAM117A (family with sequence similarity 117 member A)
- MLPH (melanophilin)
- NOD1 (nucleotide binding oligomerization domain containing 1)
- APOBR (apolipoprotein B receptor)
- SLC39A4 (solute carrier family 39 member 4)
- POLR1HASP (POLR1H antisense, pseudogene)
- USB1 (U6 snRNA biogenesis phosphodiesterase 1)
- C11orf68 (chromosome 11 open reading frame 68)
- TFPT (TCF3 fusion partner)
- B4GALT2 (beta-1,4-galactosyltransferase 2)
- TLN1 (talin 1)
- ATP6V0E2 (ATPase H+ transporting V0 subunit e2)
- SIRT6 (sirtuin 6)
- UBQLN4 (ubiquilin 4)
- MYO9A (myosin IXA)
